BRD-K12097074
Homo sapiens, Harmonizome dataset LINCS L1000 CMAP Chemical Perturbation Consensus Signatures

Set type: small molecule perturbation
Association: gene-small molecule associations by differential expression of gene following small molecule perturbation
Measurement: gene expression by L1000 assay

Increased expression (295):
PMM2, EGLN3, TBX3, APOBEC1, SH2D1A, ZBTB24, HAND2-AS1, CIAO3, MZF1, CHGB, PSG2, MMP1, RIMBP2, MMP13, HIRA, PAN2, PHOX2B, DAB2, LAIR1, PDHX, NUP62CL, CD3E, EOLA2-DT, TRIM52, UTP3,
CD3D, MMP12, FZD4, HOXC6, CD2AP, MC4R, LINC01587, SEC61G, RUBCNL, MFAP3, SMPD3, VIP, PCLO, CYLC1, SNTB2, CEP72, SLC8B1, DYNC2H1, PIH1D1, DNAJC15, ACVR2B-AS1, ZDHHC17, GRK3, ZNF263, RNF44,
SLC5A1, FYB1, MYO1A, TAF7, GBA3, WT1-AS, CHGA, BTF3P11, ADAM12, PELI2, DEFA5, CNOT6, CD247, FAM13A, ATG13, CNTN5, NDST3, NDFIP1, FGF2, L1TD1, ZNF345, POLR1HASP, TMEM50A, NECAP2, BRD1,
PTPRR, CD2, ZSCAN32, CYSLTR2, TNKS2, BET1, KLF8, MS4A6A, BCL2L13, APOLD1, GRK5, SGCG, ITPR2, FAF2, SULT1A1, TOX, LINC00339, MAB21L1, PBLD, TCF7, RRH, UCKL1, LONP2, PLAAT2, KRT20,
CLCA1, TRMT2B, PDE2A, SPTLC3, NFASC, CHIC2, ZNF500, UBE3B, PSG3, SMCO4, TTC17, FSCN1, SLC18A1, PTGES3, DCUN1D2, KRT2, RAB32, CHRNA3, HAT1, ADAMTS5, CRISP1, CYP19A1, HOXC4, BSDC1, COBLL1,
LGR4, SEMA6D, INSM1, IL32, CD1A, KLF7, LINC01260, CD3G, LCK, NSUN5, NUSAP1, SCGN, ACADS, DBH, GJA1, ZNF529, AKAP9, CLCN5, MRPS14, CCSER2, RIPK1, CSNK1A1, PNRC1, AGFG2, NDUFB2,
GSTA3, GRM6, SLC33A1, PCSK5, NSUN5P1, TAS2R4, BCL2L14, IL2RG, CHKB, ZNF410, EOLA1, C11orf71, HIVEP1, NSMCE4A, DNTT, CDKN2C, NAIP, PARP6, KIAA0040, TCTN1, DIAPH2, DMXL2, ADAM7, HEBP2, REG1B,
KIF22, EFCAB14, PRKG1, SLC12A2, NR2C1, STX2, FAIM, UFD1, ZIC3, PRCC, SSPN, SAP30L, GTPBP10, HEPH, ALK, UNC5C, OSBPL2, JADE3, NOP53, SPINK4, IFNA14, BNIP3L, LINC00115, FAM163A, FAM32A,
ARHGAP25, MFAP5, ZNF189, TUFT1, USH1C, YAP1, WDR45, TAAR3P, CITED2, RAB6B, ECI1, DDX17, ADAMTS9, CDK11A, TRAF6, SCO2, TMEM135, FGF12, RAI2, CARD10, ABCD2, ZZEF1, TRADD, GLUD1, ULK1,
AGL, EPPIN, USP15, ZMAT4, PSG7, RBM41, HESX1, CD164, UIMC1, CNPPD1, VANGL1, TBC1D8, WRNIP1, GUCY2C, ADAMDEC1, TRIM27, SCD5, PCNX2, ATP8B2, CXCL9, PPIEL, EPHB6, CXCL10, TRIB3, PCGF3,
TAAR2, GPBP1L1, ZNHIT1, TCEAL9, OAS1, TMEM63A, NME3, DSG1, LBH, TNRC6B, LONP1, CDH17, TSHZ2, GLUD2, GOLGA4, SLC12A3, CDADC1, ZBTB20, ANXA13, APOL2, PLCL1, NQO2, GNG11, IL15, OR2B2,
FGL2, SIGLEC6, DCAF1, ARHGAP32, CALU, CXADR, CD4, PHKA2, DR1, OR7C2, ZNF3, EWSR1, UBQLN2, DUT, RDH5, PCK1, INTS11, DBN1, COL5A3, NMBR

Decreased expression (356):
PTDSS1, CD19, FEZ1, SCNN1B, MUC1, SAA3P, RABGAP1, SLC38A12, C11orf21, GIPR, CRYGD, PDE7B, KLF3-AS1, EXTL1, SLFN12, CADM3, P2RY2, HMGA2, GPR135, TSPAN32, TP73, CCT7, SLC18A3, SFTPD, FZD8,
PHTF1, LAT2, MTERF3, SLC9A7, REXO5, MSRA, PGC, GIPC1, SCGB1A1, STEAP1B, DDX52, HCN2, OXT, KCNQ4, TIMM22, PSTPIP2, CTF1, POP4, MBIP, MGAT5, MSMB, ICAM4, LBR, RFX1, PYGO1,
CRYBB3, FXYD1, ZCCHC24, MFAP2, CINP, OR7C1, BMP8B, PRLH, FAM30A, SLC22A17, FNDC8, CES1, GPR68, MRPL36, TSSK1B, AVP, PRKCG, MAPRE3, SGK1, PARD6B, CD74, ANKRD27, B3GAT3, ALPL, ACHE,
FOXRED2, TRH, FN3K, SLPI, LXN, SH3BP1, PRRG3, H4C7, CACNA1G, OPRD1, CYTL1, FOXN1, HLA-DRB1, FFAR3, ADCY3, LSAMP, AFG3L2, SHCBP1, CHIA, RNF208, NXPE3, RPL7, CHAD, POLR3G, HLA-DMA,
PRSS22, SP140, PLEKHH3, MECOM, GDF11, RCVRN, RARG, MUC4, HAPLN2, MOS, BARX1, MROH7, CDC123, BPIFA1, ZPR1, DUOX1, SRR, KPNA3, LAMC1, TNFRSF13B, DNAAF8, SOX21, WDHD1, XRCC1, PHLDB1,
CCDC70, OTOF, GCHFR, LAPTM4B, LRPPRC, SMTN, TARBP1, SOX5, ERMP1, PRDM8, ARHGAP35, GPX7, CD82, MYOD1, URI1, CCT4, TLL2, EML3, ALDH3B1, S1PR5, KCNH4, PHACTR1, KLHL12, TBX4, BANK1,
RHOG, AGAP2, MS4A1, RAP2B, DKK4, P2RX1, ACSL4, PARP1, CHRNE, SPAG1, MAST1, ATP5MC1, HEATR6, NPFFR1, SLC7A2, ERCC2, ZBTB33, PCDHGA9, TRPV2, SLC17A9, NUP93, KRT15, GABRA3, CCNE1, SOX1,
OVOL1, TRMT9B, RAB3D, ZDHHC18, MRM1, IDUA, BCAS4, HIC1, SOD3, TEC, TEX28, PLEKHA4, CPAP, ATP1B1, CARM1, DHX34, KLRC3, PAX5, WDR91, TGM2, PDE1B, MTNR1A, PYCR1, USP22, LRPAP1,
SPAG4, NOX5, CRLF3, IL4, PIP4K2A, GCGR, SEPTIN7, STX11, TSPAN14, CPN2, EVI5, B3GALNT1, EIF4G3, BMS1, CALB2, PRPF31, SLC16A3, PCDHA6, CTSD, RECQL5, GPALPP1, ARHGEF26, POLR1E, SGCA, LPIN1,
CRYAA, SORD, NKX2-1, GATA1, MYH7B, DYRK1B, SEC61A2, S100A3, NCS1, SERPINB10, KIAA0586, ZBTB7B, MCM10, TACR1, ADRB1, USP32, HLA-DPA1, SAA4, CD22, TOMM34, TEF, EHMT1, RAD54B, CDH7, ZBTB7C,
EN2, ADGRA3, NYX, B3GNT4, RALBP1, ENTREP3, DSCAM, POU6F2, EEF1AKMT2, GPR173, HSPA4L, TDP1, SERPINA7, UBOX5, MYBPH, SERPIND1, SYT5, EXOSC1, GALK1, CAPN5, GSC2, EVPL, KAZALD1, SULT2B1, DARS2,
SLC13A4, ATP2C1, PDX1, HLA-DRA, PALS1, HCRTR1, ST6GAL1, GFRA3, EIPR1, AANAT, DOK3, YY1, PCDHB11, FOXD3, KISS1, EIF5A2, PRDX4, NTN3, FGF21, GRIK5, RBL1, KRT33A, NDC1, KANSL1L, ANK1,
LDHA, TSPO2, CLN6, PNOC, CATSPERG, FES, SLC22A14, RHOD, PRKY, TIMM50, FOXL1, YES1, GALNT14, PLPP2, BST2, CPN1, H2BC13, HBZ, PROP1, EIF3E, HTR5A, CYP2F1, MYO19, FHL3, FLII,
ACTL7A, SOX14, SPRR3, C9orf40, EHD3, NSF, ZNF460, ETV2, POU2AF1, FOXD2, RIN1, SERPINA6, ARHGAP22, TP53I3, HAAO, GRHL2, BTG2, ATP1A1, DKKL1, LMTK1, TONSL, ACTR8, DCLRE1C, CHN1, MYL10,
SLC22A7, TRAPPC13, ZFP36L1, RAB11B, PDZD7, TECTA
